Organism: Homo sapiens
Source: Harmonizome dataset Tahoe Therapeutics Tahoe 100M Perturbation Atlas
Set type: drug perturbation
Association: gene-drug perturbation associations by differential expression of gene following drug perturbation
Measurement: gene expression by RNA-seq

Increased expression (100):
PDE10A, SMOC1, VGF, NR3C1, SNAP25, FAT1, MYH9, FNDC3A, TENM1, SLC7A2, SPTBN1, IRS2, RPH3AL, GRAMD4, HDAC4, HNRNPA2B1, PPARGC1A, UBE2QL1, TMEM255B, TRIO, KDM3A, DDX39B, ACTN4, SNRNP200, SFPQ,
RUNX1, CKAP5, DNAJB6, SPTAN1, AHCTF1, EML6, PDE4D, ZMAT4, WDFY3, PCSK1, SGMS2, ARHGAP26, AOPEP, MEF2D, PLEC, DIDO1, CDK5RAP2, ZNRF1, TBCD, HIVEP2, CHST11, SIK2, BBS9, PTP4A1, CRIM1,
AFDN, NUMA1, SCLT1, FARS2, WDR25, ZNF292, CHST8, PRRC2A, ZFC3H1, EIF4G1, PRKAR1A, BCL11A, AGAP1, CEMIP, MYH10, YY1AP1, XPO1, EHMT1, NR4A1, MACF1, MAP7, INCENP, SESTD1, USP9X, KDM5C,
SART1, SPG7, MPP2, PPP2R1B, POLE, FIP1L1, VPS13C, TXNIP, TMEM14B, CDH12, ECT2, CTNNA1, TPX2, FTO, KIAA1328, BUB1, SH3PXD2A, BLTP1, U2AF2, CNOT4, JADE1, UNC80, ELAPOR2, MYRIP, CHERP

Decreased expression (100):
- NALF1 (NALCN channel auxiliary factor 1)
- GPC6 (glypican 6)
- NRG1 (neuregulin 1)
- SNTG1 (syntrophin gamma 1)
- MAP1B (microtubule associated protein 1B)
- NDRG1 (N-myc downstream regulated 1)
- CALCA (calcitonin related polypeptide alpha)
- NKAIN2 (sodium/potassium transporting ATPase interacting 2)
- IGFBP5 (insulin like growth factor binding protein 5)
- IGFBP2 (insulin like growth factor binding protein 2)
- RIMS2 (regulating synaptic membrane exocytosis 2)
- RORA (RAR related orphan receptor A)
- CACNA1A (calcium voltage-gated channel subunit alpha1 A)
- ACTG1 (actin gamma 1)
- ESRRG (estrogen related receptor gamma)
- GRIK1 (glutamate ionotropic receptor kainate type subunit 1)
- HSP90AA1 (heat shock protein 90 alpha family class A member 1)
- PTMA (prothymosin alpha)
- ENO1 (enolase 1)
- CAMK1D (calcium/calmodulin dependent protein kinase ID)
- GBE1 (1,4-alpha-glucan branching enzyme 1)
- ADARB2 (adenosine deaminase RNA specific B2 (inactive))
- CACNA1D (calcium voltage-gated channel subunit alpha1 D)
- CPE (carboxypeptidase E)
- ZBTB20 (zinc finger and BTB domain containing 20)
- SMYD3 (SET and MYND domain containing 3)
- KCNB2 (potassium voltage-gated channel subfamily B member 2)
- KCND2 (potassium voltage-gated channel subfamily D member 2)
- ADGRL2 (adhesion G protein-coupled receptor L2)
- EGR1 (early growth response 1)
- STC1 (stanniocalcin 1)
- MCTP1 (multiple C2 and transmembrane domain containing 1)
- WWOX (WW domain containing oxidoreductase)
- GPC5 (glypican 5)
- DTNA (dystrobrevin alpha)
- ROBO1 (roundabout guidance receptor 1)
- TSHZ2 (teashirt zinc finger homeobox 2)
- HSP90B1 (heat shock protein 90 beta family member 1)
- P4HB (prolyl 4-hydroxylase subunit beta)
- KTN1 (kinectin 1)
- RPS6 (ribosomal protein S6)
- PITPNC1 (phosphatidylinositol transfer protein cytoplasmic 1)
- SCG2 (secretogranin II)
- LSAMP (limbic system associated membrane protein)
- MYCBP2 (MYC binding protein 2)
- GAPDH (glyceraldehyde-3-phosphate dehydrogenase)
- RPS8 (ribosomal protein S8)
- SYT1 (synaptotagmin 1)
- CHGB (chromogranin B)
- DGKB (diacylglycerol kinase beta)
- PDIA3 (protein disulfide isomerase family A member 3)
- KLHL29 (kelch like family member 29)
- TMSB4X (thymosin beta 4 X-linked)
- RPS25 (ribosomal protein S25)
- DENND4A (DENN domain containing 4A)
- CNTNAP2 (contactin associated protein 2)
- FAM13A (family with sequence similarity 13 member A)
- DOCK5 (dedicator of cytokinesis 5)
- KCTD8 (potassium channel tetramerization domain containing 8)
- EPHA6 (EPH receptor A6)
- EYA2 (EYA transcriptional coactivator and phosphatase 2)
- GMDS (GDP-mannose 4,6-dehydratase)
- IFI6 (interferon alpha inducible protein 6)
- DSTN (destrin, actin depolymerizing factor)
- LINGO2 (leucine rich repeat and Ig domain containing 2)
- NELL1 (neural EGFL like 1)
- HM13 (histocompatibility minor 13)
- PTCHD4 (patched domain containing 4)
- RPL37 (ribosomal protein L37)
- POTEF (POTE ankyrin domain family member F)
- KIF26B (kinesin family member 26B)
- CCDC88A (coiled-coil and HOOK domain protein 88A)
- ARFGEF3 (ARFGEF family member 3)
- STAT1 (signal transducer and activator of transcription 1)
- PEG10 (paternally expressed 10)
- SGIP1 (SH3GL interacting endocytic adaptor 1)
- GNL3L (G protein nucleolar 3 like)
- RIT2 (Ras like without CAAX 2)
- TPT1 (tumor protein, translationally-controlled 1)
- TPM4 (tropomyosin 4)
- RPS3 (ribosomal protein S3)
- RPL37A (ribosomal protein L37a)
- GPHN (gephyrin)
- ZBTB7C (zinc finger and BTB domain containing 7C)
- PABPC1 (poly(A) binding protein cytoplasmic 1)
- KPNB1 (karyopherin subunit beta 1)
- PCDH9 (protocadherin 9)
- REV3L (REV3 like, DNA directed polymerase zeta catalytic subunit)
- ERLEC1 (endoplasmic reticulum lectin 1)
- HSP90AB1 (heat shock protein 90 alpha family class B member 1)
- FOXC1 (forkhead box C1)
- KCNMB3 (potassium calcium-activated channel subfamily M regulatory beta subunit 3)
- RPS21 (ribosomal protein S21)
- RPL8 (ribosomal protein L8)
- S100A9 (S100 calcium binding protein A9)
- STXBP5 (syntaxin binding protein 5)
- PLCB1 (phospholipase C beta 1)
- SIPA1L3 (signal induced proliferation associated 1 like 3)
- PDIA6 (protein disulfide isomerase family A member 6)
- SCFD1 (sec1 family domain containing 1)

Gene list: Clonidine (hydrochloride)_SHP-77
Clonidine (hydrochloride) perturbation in SHP-77 cell line (Tahoe Therapeutics)
